Experiment: KCNIP3 KO MOUSE GSE16874 CREEDSID GENE 1031 UP
Species: Mus musculus (genes given as human orthologs)
Database: ChEA3 benchmark signatures
Content: genes that go up after a single transcription factor is knocked out, knocked down or overexpressed (GEO study)

Genes (245):
PTPN22, DNAJB9, KCNK6, LRATD2, MCUB, CCPG1, CCL4, PYCR2, TG, IER3, TMCC3, SERP1, CXCR4, ARL6IP5, H4C2, LY6D, DRAM1, RSAD2, S100A11, TSPO, IFITM3, CYBB, FILIP1L, SNX20, EGLN3,
EDEM1, FYB1, FPR1, JCHAIN, CASP1, EMILIN2, VPREB3, SAT1, RHOB, RABGGTB, LPIN1, H1-2, EAF2, C3AR1, HSPA13, SARAF, GZMB, FCGR3A, SERPINB2, TYROBP, SELENOK, ZBP1, CAP1, ASB2, RASGRP3,
CASP4, INSL6, TMEM26, TMCO1, CCRL2, TFEC, SLC2A9, PIK3AP1, DDIT4, CLYBL, CCDC122, PLAAT3, PXK, MYZAP, RBM45, LILRB1, GAS2L3, PRELID2, DONSON, DEGS1, IDO1, EMB, PLEK, FCER1G, P2RY12,
CREB3L2, IGSF6, MND1, SLC11A1, GJA1, DEPDC7, FCRL1, IFI44, OS9, INPP1, QRICH1, RPL39L, DHX58, STARD3NL, PMAIP1, GLRX, CD9, SLC41A2, CCL5, PFN1, SLC38A6, ENDOU, KATNA1, FOS, ASNS,
LIN7C, ISG20, CTSD, EVI2A, LGALS3BP, IL1B, EVI5, LST1, LAX1, MYEF2, PXDC1, SERPINB9, CACNA1S, GLIPR1, GADD45A, BATF3, MX1, SEC24D, HMOX1, CHAC1, HEPACAM2, ARG1, LILRB4, ZC3H11A, AFAP1,
ENTPD1, HSD11B1, EHD3, PLXND1, MARCO, RNASE6, LGALS1, ADGRE1, PLA2G7, HMGCS1, REEP5, C3, ATF5, TXNIP, S100A9, OOSP1, RPS4XP3, BST2, CXCL3, GZMA, TNFRSF14, TMEM71, SELENOW, ISG15, SLA,
CR2, PAIP1, SEL1L, PRDM1, CD24, ACOD1, LTK, CD36, IL1A, SLC7A7, PLAC8, UPP1, CCNG2, INPP4B, CLEC4D, LACC1, EIF2AK2, STOML1, MPEG1, STARD4, FPR2, SPCS2, DUSP1, PSMB9, UQCR10,
UBA7, TENT5A, HNRNPLL, SRRM2, FNDC3B, RGCC, H2BC4, OCIAD2, SAA3P, TENT5C, CTSE, CORO2A, TAF15, CDKN2B, ATP10D, PARP12, BNIP3, CKB, CLEC2D, CD14, STAT2, HCK, SLC66A3, TMEM87A, CXCL2,
FCRLA, LPGAT1, SLAMF9, CRELD2, TMEM154, ADSS1, TUBA1A, FCGR2B, APP, CMPK2, ARSK, ATF3, ZC3H4, TXNDC5, SELENOP, DERL3, HSP90B1, LIPC, PPBP, FFAR2, LCN2, EHD4, OGFRL1, H1-0, PLIN2,
ANTXR2, CXCL1, USP18, RGS10, CLEC7A, PRNP, CLEC4E, CCL3, SELENOS, SDF2L1, IFI44L, ZC3H12D, PF4, GBP6, P2RY13, GVINP1, S100A8, GLIPR2, TSPAN13, AP1S3
